# AC-55-CK61_1uM

Organism: Homo sapiens
Source: Harmonizome dataset NIBR DRUG-seq U2OS MoA Box Gene Expression Profiles
Set type: drug perturbation
Association: gene-drug perturbation associations by differential expression of gene following drug perturbation
Measurement: gene expression by RNA-seq

Dose=1uM, (2E,6E)-2,6-bis(4-hydroxy-3-methoxybenzylidene)cyclohexanone, Antiinflammatory Drugs;ABCG2) Inhibitors;Breast Cancer-Resistant Protein (BCRP;TNF Expression Inhibitors targeting ABCG2 (Novartis, 1550234)

Increased expression (1):
- NBEAL1 (neurobeachin like 1)

Link: https://pubchem.ncbi.nlm.nih.gov/compound/1550234
